Organism: Homo sapiens
Source: Enrichr library LINCS L1000 Chem Pert
Set type: genes differentially expressed after treatment with a drug or compound
Resource: https://clue.io/

Up-regulated or higher (110):
ABCA5 ABCA6 ADAMTS8 AGRN ALAS1 ALG12 ANGEL2 AOX1 APAF1 APBA1 ARFIP2 ARHGAP11A ARIH1 ARL4A ASB4 ATAD2 ATXN2L B4GALT4 BAIAP2 BCL7A BLOC1S1 BMP10 BTBD7 BZW1 C11orf71
C1orf35 C1QA C2 C9ORF38 CA5BP1 CALCRL CALM1 CAPG CCDC59 CD163 CD164 CD4 CD7 CDC40 CDK17 CDKN2A CEP170 CEP85 CFAP68 CFH CORO1A CPN2 CRISP1 CUL4B CXCL5
CYP4A11 DDX31 DNAH3 DNAJB4 DPM2 DR1 EFNA3 ELAVL2 ENDOU EPHA3 EPS8L1 ETV2 ETV5 FAM234B FBXO24 FSHB GADD45A GLE1 GLI2 GYG2 GZMK HESX1 HNRNPA3 HTR5A IDH3B
IDH3G IFT81 IGFBP1 IKBKB IL16 IPO13 ITGB5 KHDRBS3 KIAA0753 KYAT3 LAMP5 MAP3K4 MELK NABP1 NCK2 NOSIP PRCP PRPF18 PWP1 RBM48 RETREG2 STUM TAF7L TAF9B TEX41
TGFB2 VARS1 ZNF443 ZNF783 ZNF821 ZNHIT2 ZNHIT6 ZP2 ZSCAN12 ZYX

Down-regulated or lower (111):
EP300, NPAS1, MTIF2, CUL9, RBPMS, NPR2, HEBP1, GDPD5, GAPDH, DEGS1, HSD17B11, PRKAR1B, HNF4A, GPR65, CASKIN2, IL12A, JMJD6, FGF14, EBAG9, DNASE1L1, NAV2, AJAP1, ADRB3, ASXL2, DNAI2,
APOC4, NUDT7, OGT, ABI2, HLTF, SLC25A16, IFNGR1, PLEKHH3, DNAJC4, KRT5, MAP2K3, MYL9, SLC26A1, IDUA, APOBEC3G, RAD9A, DMAC2L, ABHD2, GATA3, ADGRE3, ARID5B, SZRD1, ACTR2, LPAR2, CHRNA6,
LAMB4, CYP1A2, DUT, HLA-DMB, EGFR, TMT1A, MTMR1, CAPN1, DAXX, BRCA2, DDX17, SHB, NOX1, EXO5, PTPRF, LCOR, CAMK2G, CDC14A, ASGR2, CEP43, HLF, BGN, MYBL2, CD40, NUDT21,
BCR, CREB1, KCNA6, ASGR1, CNOT4, RFX5, TOP2A, ATP6V1D, CDC40, ANKRD12, EIF5B, TNFRSF4, IGF2R, CTNND1, ANO10, XYLB, CCDC186, LHX2, BMP3, GTF2H5, TPD52L2, PEX1, NALF2, DCAF6, ERG28,
LST1, CD81, ESS2, HMG20B, G6PC2, SGF29, CYP2D6, STAT5B, ZNF232, CYCS, CCZ1

Gene set: CPC006 NCIH1836 6H-vorinostat-11.1
